Organism: Homo sapiens
Source: Harmonizome dataset CMAP Signatures of Differentially Expressed Genes for Small Molecules
Set type: small molecule perturbation
Association: gene-small molecule associations by differential expression of gene following small molecule perturbation
Measurement: gene expression by microarray

Increased expression (97):
- ABCA12 (ATP binding cassette subfamily A member 12)
- ABHD6 (abhydrolase domain containing 6, acylglycerol lipase)
- APOL1 (apolipoprotein L1)
- BEX1 (brain expressed X-linked 1)
- C1QL1 (complement C1q like 1)
- C5AR2 (complement C5a receptor 2)
- CACNA1G (calcium voltage-gated channel subunit alpha1 G)
- CACNA2D1 (calcium voltage-gated channel auxiliary subunit alpha2delta 1)
- CD1C (CD1c molecule)
- CD4 (CD4 molecule)
- CEBPD (CCAAT enhancer binding protein delta)
- CEMP1 (cementum protein 1)
- CLTCL1 (clathrin heavy chain like 1)
- COL14A1 (collagen type XIV alpha 1 chain)
- COL1A1 (collagen type I alpha 1 chain)
- CPED1 (cadherin like and PC-esterase domain containing 1)
- CRH (corticotropin releasing hormone)
- DICER1 (dicer 1, ribonuclease III)
- DUX4L8 (double homeobox 4 like 8 (pseudogene))
- E2F4 (E2F transcription factor 4)
- EPB41L1 (erythrocyte membrane protein band 4.1 like 1)
- EPS8L1 (EPS8 signaling adaptor L1)
- FABP3 (fatty acid binding protein 3)
- FAM182A (family with sequence similarity 182 member A)
- FBXW10B (F-box and WD repeat domain containing 10B)
- FFAR2 (free fatty acid receptor 2)
- FGF4 (fibroblast growth factor 4)
- FLJ11292
- GALNT3 (polypeptide N-acetylgalactosaminyltransferase 3)
- GDF10 (growth differentiation factor 10)
- GNAL (G protein subunit alpha L)
- GPM6A (glycoprotein M6A)
- GPM6B (glycoprotein M6B)
- GPX7 (glutathione peroxidase 7)
- GREB1L (GREB1 like retinoic acid receptor coactivator)
- HES2 (hes family bHLH transcription factor 2)
- HTR3B (5-hydroxytryptamine receptor 3B)
- IAPP (islet amyloid polypeptide)
- ICA1 (islet cell autoantigen 1)
- IFT70A (intraflagellar transport 70A)
- IGHM (immunoglobulin heavy constant mu)
- IL37 (interleukin 37)
- ITGB4 (integrin subunit beta 4)
- JAM2 (junctional adhesion molecule 2)
- KCNJ5 (potassium inwardly rectifying channel subfamily J member 5)
- KIAA0509
- LOXL3 (lysyl oxidase like 3)
- LTC4S (leukotriene C4 synthase)
- MAP2K7 (mitogen-activated protein kinase kinase 7)
- MFAP3L (microfibril associated protein 3 like)
- MFAP5 (microfibril associated protein 5)
- MTHFR (methylenetetrahydrofolate reductase)
- NEK11 (NIMA related kinase 11)
- NF1 (neurofibromin 1)
- NHERF2 (NHERF family PDZ scaffold protein 2)
- NRF1 (nuclear respiratory factor 1)
- NRG1 (neuregulin 1)
- PAEP (progestagen associated endometrial protein)
- PARP8 (poly(ADP-ribose) polymerase family member 8)
- PDE10A (phosphodiesterase 10A)
- PDE4A (phosphodiesterase 4A)
- PLEKHF1 (pleckstrin homology and FYVE domain containing 1)
- PML (PML nuclear body scaffold)
- POM121 (POM121 transmembrane nucleoporin)
- PPEF1 (protein phosphatase with EF-hand domain 1)
- PTPN12 (protein tyrosine phosphatase non-receptor type 12)
- REC8 (REC8 meiotic cohesin complex component)
- RERGL (RERG like)
- RETREG1 (reticulophagy regulator 1)
- RGS14 (regulator of G protein signaling 14)
- RPH3A (rabphilin 3A)
- RSPH14 (radial spoke head 14 homolog)
- SELENOP (selenoprotein P)
- SEMA4A (semaphorin 4A)
- SERPINB13 (serpin family B member 13)
- SGK2 (serum/glucocorticoid regulated kinase 2)
- SLC1A6 (solute carrier family 1 member 6)
- SLC22A2 (solute carrier family 22 member 2)
- SLC9A5 (solute carrier family 9 member A5)
- SMAD6 (SMAD family member 6)
- SOS2 (SOS Ras/Rho guanine nucleotide exchange factor 2)
- ST14 (ST14 transmembrane serine protease matriptase)
- SULF1 (sulfatase 1)
- TET3 (tet methylcytosine dioxygenase 3)
- THEMIS2 (thymocyte selection associated family member 2)
- TRMT44 (tRNA methyltransferase 44 homolog)
- TSGA10 (testis specific 10)
- TTLL5 (tubulin tyrosine ligase like 5)
- VEZT (vezatin, adherens junctions transmembrane protein)
- VPS13A (vacuolar protein sorting 13 homolog A)
- VPS16 (VPS16 core subunit of CORVET and HOPS complexes)
- VTCN1 (V-set domain containing T cell activation inhibitor 1)
- YWHAH-AS1 (YWHAH antisense RNA 1)
- ZBTB20 (zinc finger and BTB domain containing 20)
- ZCCHC14 (zinc finger CCHC-type containing 14)
- ZNF467 (zinc finger protein 467)
- ZNF589 (zinc finger protein 589)

Decreased expression (99):
- ABHD17B (abhydrolase domain containing 17B, depalmitoylase)
- ADGRB2 (adhesion G protein-coupled receptor B2)
- AKR1B1 (aldo-keto reductase family 1 member B)
- ALPK1 (alpha kinase 1)
- ANKFY1 (ankyrin repeat and FYVE domain containing 1)
- APH1B (aph-1B gamma-secretase subunit)
- ARRB2 (arrestin beta 2)
- BAG4 (BAG cochaperone 4)
- BRIP1 (BRCA1 interacting DNA helicase 1)
- C1orf159 (chromosome 1 open reading frame 159)
- CA5BP1 (carbonic anhydrase 5B pseudogene 1)
- CA9 (carbonic anhydrase 9)
- CEP131 (centrosomal protein 131)
- CINP (cyclin dependent kinase 2 interacting protein)
- CLDN15 (claudin 15)
- CLUHP3 (CLUH pseudogene 3)
- CTDP1 (CTD phosphatase 1)
- CYP26B1 (cytochrome P450 family 26 subfamily B member 1)
- DHX38 (DEAH-box helicase 38)
- DNAJB2 (DnaJ heat shock protein family (Hsp40) member B2)
- DTX2 (deltex E3 ubiquitin ligase 2)
- ECE1 (endothelin converting enzyme 1)
- ERAP2 (endoplasmic reticulum aminopeptidase 2)
- ETNK2 (ethanolamine kinase 2)
- ETV4 (ETS variant transcription factor 4)
- FAAP100 (FA core complex associated protein 100)
- FAT4 (FAT atypical cadherin 4)
- FRMPD1 (FERM and PDZ domain containing 1)
- GJC1 (gap junction protein gamma 1)
- GLS2 (glutaminase 2)
- GPALPP1 (GPALPP motifs containing 1)
- GPR176 (G protein-coupled receptor 176)
- GPR3 (G protein-coupled receptor 3)
- H3C1 (H3 clustered histone 1)
- H3C11 (H3 clustered histone 11)
- HELZ (helicase with zinc finger)
- IL15RA (interleukin 15 receptor subunit alpha)
- KBTBD4 (kelch repeat and BTB domain containing 4)
- KDM8 (lysine demethylase 8 (putative))
- KIAA0753 (KIAA0753)
- KLF13 (KLF transcription factor 13)
- KRT8P12 (keratin 8 pseudogene 12)
- MBTD1 (mbt domain containing 1)
- MFSD12 (major facilitator superfamily domain containing 12)
- MOGS (mannosyl-oligosaccharide glucosidase)
- MX1 (MX dynamin like GTPase 1)
- NFKBIE (NFKB inhibitor epsilon)
- NPPB (natriuretic peptide B)
- NT5DC3 (5'-nucleotidase domain containing 3)
- OLFM4 (olfactomedin 4)
- OR1G1 (olfactory receptor family 1 subfamily G member 1)
- OSBP2 (oxysterol binding protein 2)
- OSMR (oncostatin M receptor)
- OTUB2 (OTU deubiquitinase, ubiquitin aldehyde binding 2)
- PACSIN3 (protein kinase C and casein kinase substrate in neurons 3)
- PALM (paralemmin)
- PCOLCE (procollagen C-endopeptidase enhancer)
- PIM1 (Pim-1 proto-oncogene, serine/threonine kinase)
- PODXL2 (podocalyxin like 2)
- PTDSS2 (phosphatidylserine synthase 2)
- PTGER2 (prostaglandin E receptor 2)
- PTK6 (protein tyrosine kinase 6)
- RBL1 (RB transcriptional corepressor like 1)
- RIMBP2 (RIMS binding protein 2)
- RNF31 (ring finger protein 31)
- RRAGB (Ras related GTP binding B)
- RWDD2A (RWD domain containing 2A)
- SCN1B (sodium voltage-gated channel beta subunit 1)
- SEC14L2 (SEC14 like lipid binding 2)
- SFRP5 (secreted frizzled related protein 5)
- SH3TC2 (SH3 domain and tetratricopeptide repeats 2)
- SLC12A6 (solute carrier family 12 member 6)
- SLC25A10 (solute carrier family 25 member 10)
- SLC4A8 (solute carrier family 4 member 8)
- SLC9A2 (solute carrier family 9 member A2)
- SMARCD3 (SWI/SNF related BAF chromatin remodeling complex subunit D3)
- SNTA1 (syntrophin alpha 1)
- SOX30 (SRY-box transcription factor 30)
- STK16 (serine/threonine kinase 16)
- STXBP2 (syntaxin binding protein 2)
- SUPT3H (SPT3 homolog, SAGA and STAGA complex component)
- TAF15 (TATA-box binding protein associated factor 15)
- TCTN1 (tectonic family member 1)
- TFIP11 (tuftelin interacting protein 11)
- THBS3 (thrombospondin 3)
- TMEM212 (transmembrane protein 212)
- TRIM45 (tripartite motif containing 45)
- TSPAN2 (tetraspanin 2)
- TUBA3D (tubulin alpha 3d)
- USP5 (ubiquitin specific peptidase 5)
- VPS33A (VPS33A core subunit of CORVET and HOPS complexes)
- WDR25 (WD repeat domain 25)
- WDR76 (WD repeat domain 76)
- ZMAT5 (zinc finger matrin-type 5)
- ZNF227 (zinc finger protein 227)
- ZNF37BP (zinc finger protein 37B, pseudogene)
- ZNF385D (zinc finger protein 385D)
- ZNF415 (zinc finger protein 415)
- ZNF606 (zinc finger protein 606)

Gene list: tyloxapol-4611
